Organism: Homo sapiens
Source: CM4AI KOLF21J CRISPRi Gene Perturbation Atlas, Harmonizome

Up-regulated genes (271):
PSCA MDFIC2 NPSR1 HGF PRL LURAP1L ZAR1 LRRC38 DSG3 NPIPB15 WDR27 WNK4 NME5 RHOJ PLCD4 HINT3 ZNF829 ST7 DNAAF8 NKX3-1 HHIPL2 PRRT1 LRRC63 DUSP8 CYSLTR1
NPFF MLLT11 XPO7 GCSAM SDS OR2V1 RGPD1 HEBP1 ZNG1F C1orf146 SHC4 CCN5 TMEM271 C10orf105 COL6A6 PDF CFAP119 GBA3 CAPN9 HPX NOC3L KLHL34 ZNF799 TM4SF19 IL9R
SPNS2 ASCL1 GDPD3 LPAR5 SLC25A41 INCA1 BCL3 PKD1L2 FCRLB GMFG SPMIP8 CEP295NL RIIAD1 SCN2A PTPN11 FABP9 CDC42BPA PRLHR LRRC36 TNFRSF6B MYOT TMEM74 TAF9B RAB40A PPP1R3A
NUSAP1 ROM1 MIA RANBP3L SRL ADAM21 DND1 WNT4 DNAH12 GABRG1 NPIPA7 PXDC1 PODN TNR WFDC13 GLIPR1L2 COXFA4L3 GAPDHS BHMT GNAT2 ARMH2 LOC102724877 MAT2B ANKRD61 TCP11X2
RGPD5 TICAM1 LIX1 GJA5 ENG DALRD3 GDF6 MPIG6B CACNA1S VPREB3 MARCOL EDDM3A NIPAL2 GJB5 RTP1 PHYHIP TRAM1L1 SLC31A2 CLIC2 CYBB MAGEB17 RAB27B XPO5 DHRS9 ZNF738
JCHAIN PTGER2 LAIR1 ZNF835 TEKT1 DNAAF19 NR1I2 KRT17 RS1 TRPV2 DBH DUOXA1 CAPN14 ELF2 PLD5 MRPL15 TBC1D23 DEFB135 ETV7 SPATA9 GALNT9 RAG2 ASB11 MUSK AXIN2
SHE KISS1 FNDC1 ZNF222 CCDC82 HECTD1 CXCR5 LOC114841035 UPP2 ANGPTL3 NTRK1 ESPNL B3GALT2 HES3 ANGPT4 CPHXL2 SLC17A3 TIGD3 LHX1 CIROZ HLA-DOB ADAM8 MILR1 RAMP3 ZNF396
PTPN22 NHLRC1 TH SSTR1 OR56A1 FAM180B ECE2 CFAP53 ITPKA NOTCH2NLB TUBGCP4 CD38 ACAD11 PTGDS SUSD2 CEMP1 ADAP1 RGS20 RIPPLY3 DYNC2LI1 PLAC8 DNAAF1 IL3RA SMPD3 SCRT2
MYL11 GJC3 SLC9A6 PCDHB16 TGM3 ABCC3 SNTN SERPINB5 ZBTB7A YTHDC1 TMPRSS11E TBPL2 PLA2G4B CXCL2 HELQ PHF8 SULT1A2 NRARP ANGPTL5 MICOS10-NBL1 RSPO2 SLC25A10 BTNL8 GH2 ARHGAP8
CR2 LITAFD PVRIG POLK ATOH8 GPAT3 SYNGR3 CHRND ACVR2B AMPD1 HTD2 UPB1 SCN7A CFAP157 NCCRP1 CXorf65 SPTSSB SPACA9 VWF CBY2 TMED6 TMPRSS6 ASH1L KCNH4 MRPL13
CCDC9B SPTBN5 ARHGEF25 LATS1 SIDT1 RFX4 TUBB8 PGBD4 RECQL UBAP2 C2CD4D MDGA1 LMO1 TMEM176A OPRK1 ACOT6 CD8B AAK1 PAK2 BHMT2 TFAP2C

Silenced gene: BDH1
